CPC006 SW480 6H-as605240-10.0
Homo sapiens, Enrichr library LINCS L1000 Chem Pert

Set type: genes differentially expressed after treatment with a drug or compound
Resource: https://clue.io/

Up-regulated or higher (69):
- AAGAB (alpha and gamma adaptin binding protein)
- AAK1 (AP2 associated kinase 1)
- ABR (ABR activator of RhoGEF and GTPase)
- ADA (adenosine deaminase)
- ADRA1A (adrenoceptor alpha 1A)
- AKAP13 (A-kinase anchoring protein 13)
- ALOX5AP (arachidonate 5-lipoxygenase activating protein)
- APRT (adenine phosphoribosyltransferase)
- ATP6V0C (ATPase H+ transporting V0 subunit c)
- BBIP1 (BBSome interacting protein 1)
- BTF3P11 (basic transcription factor 3 pseudogene 11)
- C5 (complement C5)
- CASKIN2 (CASK interacting protein 2)
- CBL (Cbl proto-oncogene)
- CCND2 (cyclin D2)
- CD55 (CD55 molecule (Cromer blood group))
- CDC14A (cell division cycle 14A)
- COX7B (cytochrome c oxidase subunit 7B)
- CREBBP (CREB binding lysine acetyltransferase)
- CYP2W1 (cytochrome P450 family 2 subfamily W member 1)
- DEFB1 (defensin beta 1)
- DNAJC6 (DnaJ heat shock protein family (Hsp40) member C6)
- DNTTIP2 (deoxynucleotidyltransferase terminal interacting protein 2)
- DOCK6 (dedicator of cytokinesis 6)
- EFNB3 (ephrin B3)
- ENOSF1 (enolase superfamily member 1)
- EPB41L1 (erythrocyte membrane protein band 4.1 like 1)
- HDC (histidine decarboxylase)
- HNRNPA3 (heterogeneous nuclear ribonucleoprotein A3)
- IL16 (interleukin 16)
- IQCH (IQ motif containing H)
- JUN (Jun proto-oncogene, AP-1 transcription factor subunit)
- KAZALD1 (Kazal type serine peptidase inhibitor domain 1)
- KCNH6 (potassium voltage-gated channel subfamily H member 6)
- LAGE3 (L antigen family member 3)
- MARS1 (methionyl-tRNA synthetase 1)
- MSX1 (msh homeobox 1)
- NFIL3 (nuclear factor, interleukin 3 regulated)
- NOS2 (nitric oxide synthase 2)
- NOTCH2 (notch receptor 2)
- NPBWR2 (neuropeptides B and W receptor 2)
- NPRL3 (NPR3 like, GATOR1 complex subunit)
- NRF1 (nuclear respiratory factor 1)
- NRXN2 (neurexin 2)
- NUP93 (nucleoporin 93)
- PEBP1 (phosphatidylethanolamine binding protein 1)
- PHC1 (polyhomeotic homolog 1)
- PPID (peptidylprolyl isomerase D)
- PTPN22 (protein tyrosine phosphatase non-receptor type 22)
- PTPRF (protein tyrosine phosphatase receptor type F)
- RAB11FIP2 (RAB11 family interacting protein 2)
- RPL23AP7 (ribosomal protein L23a pseudogene 7)
- ST8SIA3 (ST8 alpha-N-acetyl-neuraminide alpha-2,8-sialyltransferase 3)
- STX1A (syntaxin 1A)
- TAF1A (TATA-box binding protein associated factor, RNA polymerase I subunit A)
- TCF12 (transcription factor 12)
- TJAP1 (tight junction associated protein 1)
- UBE3C (ubiquitin protein ligase E3C)
- ULK2 (unc-51 like autophagy activating kinase 2)
- WASHC3 (WASH complex subunit 3)
- ZFAND5 (zinc finger AN1-type containing 5)
- ZNF783 (zinc finger protein 783)
- ZNF787 (zinc finger protein 787)
- ZNF79 (zinc finger protein 79)
- ZNHIT2 (zinc finger HIT-type containing 2)
- ZNHIT3 (zinc finger HIT-type containing 3)
- ZNHIT6 (zinc finger HIT-type containing 6)
- ZSCAN12 (zinc finger and SCAN domain containing 12)
- ZYX (zyxin)

Down-regulated or lower (60):
- BATF (basic leucine zipper ATF-like transcription factor)
- ADAM23 (ADAM metallopeptidase domain 23)
- APBA1 (amyloid beta precursor protein binding family A member 1)
- ATXN10 (ataxin 10)
- BCL2L10 (BCL2 like 10)
- AQP1 (aquaporin 1 (Colton blood group))
- PPIL2 (peptidylprolyl isomerase like 2)
- ZNF813 (zinc finger protein 813)
- PTPRF (protein tyrosine phosphatase receptor type F)
- DSG2 (desmoglein 2)
- MTCL1 (microtubule crosslinking factor 1)
- CDC40 (cell division cycle 40)
- VGLL4 (vestigial like family member 4)
- DNPH1 (2'-deoxynucleoside 5'-phosphate N-hydrolase 1)
- ASIC2 (acid sensing ion channel subunit 2)
- ADCYAP1 (adenylate cyclase activating polypeptide 1)
- ARHGAP25 (Rho GTPase activating protein 25)
- ESRRA (estrogen related receptor alpha)
- CARMIL1 (capping protein regulator and myosin 1 linker 1)
- ARIH1 (ariadne RBR E3 ubiquitin protein ligase 1)
- CYP51A1 (cytochrome P450 family 51 subfamily A member 1)
- KCNH4 (potassium voltage-gated channel subfamily H member 4)
- UTP14A (UTP14A small subunit processome component)
- CAST (calpastatin)
- TIMM9 (translocase of inner mitochondrial membrane 9)
- COPZ1 (coat protein complex I subunit zeta 1)
- DOCK5 (dedicator of cytokinesis 5)
- ADAMTS7 (ADAM metallopeptidase with thrombospondin type 1 motif 7)
- CLDN15 (claudin 15)
- ACSBG1 (acyl-CoA synthetase bubblegum family member 1)
- BMP10 (bone morphogenetic protein 10)
- CDK10 (cyclin dependent kinase 10)
- ACAA2 (acetyl-CoA acyltransferase 2)
- CD207 (CD207 molecule)
- CALU (calumenin)
- SMNDC1 (survival motor neuron domain containing 1)
- KIF5C (kinesin family member 5C)
- ATF5 (activating transcription factor 5)
- C1orf35 (chromosome 1 open reading frame 35)
- NCR3 (natural cytotoxicity triggering receptor 3)
- IER3 (immediate early response 3)
- PSEN1 (presenilin 1)
- HDAC6 (histone deacetylase 6)
- ABCA6 (ATP binding cassette subfamily A member 6)
- CD58 (CD58 molecule)
- EPHX2 (epoxide hydrolase 2)
- SLC14A2 (solute carrier family 14 member 2)
- HOOK1 (hook microtubule tethering protein 1)
- C6orf47 (chromosome 6 open reading frame 47)
- CPN2 (carboxypeptidase N subunit 2)
- FAM149B1 (family with sequence similarity 149 member B1)
- MAP2K2 (mitogen-activated protein kinase kinase 2)
- DPY19L2P2 (DPY19L2 pseudogene 2)
- GTF3C2 (general transcription factor IIIC subunit 2)
- CA4 (carbonic anhydrase 4)
- KNOP1 (lysine rich nucleolar protein 1)
- SH3BP5 (SH3 domain binding protein 5)
- CEP85 (centrosomal protein 85)
- ABCA5 (ATP binding cassette subfamily A member 5)
- ALDH7A1 (aldehyde dehydrogenase 7 family member A1)
